Organism: Homo sapiens
Source: CM4AI KOLF21J CRISPRi Gene Perturbation Atlas, Harmonizome

Up-regulated genes (221):
TNFSF18 DCAF12L1 GML SULT1C3 PLA1A C11orf86 MUCL1 IGSF11 CXCR5 LTB4R2 HRCT1 PWWP2A ASAH2 MISP SLC36A3 ITIH2 PREX2 ZSWIM7 RNF113B TSPAN1 CTXN2 IZUMO4 FCER1A PIGC DMRTB1
NOX1 MMAA OR10AG1 PKDREJ C17orf113 AK7 GOLGA8N C1orf141 CCN3 CFAP276 SIGLEC14 ZAR1 CLEC17A GALNT11 ADRA1B SPO11 CCDC87 IL25 EPHA10 ABCC9 SPINK1 ABHD1 SYT3 RGS21 ACHE
ENPP4 ELOA2 THOC1 RBM19 TRIML1 TMEM230 BTN1A1 AFM RIMBP3C LRRC61 RBM28 TOMM40L TMEM229A P2RY2 LIX1 PRELID2 ADRB2 MTA3 CEP15 GSTT4 TACR2 RTF1 APOBR WFDC6 KCNH7
KCNA7 TLN1 LMTK1 APOC2 SLC2A2 SLC6A1 CREB3L3 RGN PCDHA2 ATP8A2 ADGRG1 FSD1L LOC102724877 TXLNB DQX1 CARD16 RAB7B SLAMF1 CFAP43 SLC22A6 ADAMTSL2 INSRR DAPK2 OR56A3 SMURF2
RBP3 SIX3 CHI3L2 LOC124903372 FLI1 CATIP PNMA5 C5AR1 BPIFB2 OR6B1 MB RSPH10B PDF RSPH10B2 VPS13A PXMP2 ANXA11 VSIG10L2 C1QL2 FBP1 SLC22A2 TEX52 PODNL1 FGF10 RHOXF2
ABHD15 H4C14 SH3TC1 AOC3 SCN3A RRAD EMX2 SMIM43 RWDD1 ENTHD1 EXOC4 SERF1B ACSS1 CTSS KCNE1 NUTM2A ABCB11 PDE6A NANOS3 CPNE9 SHISA7 CFAP157 SAMD15 SLX1A FBXO39
PTGS2 ISCU AHRR CLDN5 SLC37A2 DCST1 NLRC3 DIPK2B TTC16 MAP3K19 LPIN3 KCNA1 GPM6A OR8G3 GTF2H2 GUCA1C EBLN1 UCP1 FAM90A26 PAPOLB RGS11 MASP1 SRARP OR8D4 REG4
AKNA ACTA1 CIMIP7 P2RX2 ZDHHC6 KCNK4 SULF2 CAPN9 ZNF287 CHIT1 FAM237A PTPN20 IRGM LRRC46 ABCA13 SLC17A8 GLYAT MEPE MYADML2 PRR18 GATA6 CBX4 CRYGA ANKRD55 LHFPL7
GPR62 OSR1 UNC13C OC90 CALCA POC1B-DUSP6 FNDC1 MYH7B ZSCAN4 ALK RCOR2 OR2AG2 PGM5 NMUR2 CCDC142 DMRTC1B VCX3A SPMAP2L ZNF326 CCER2 LMOD2

Silenced gene: C2orf49
